karakoline
Homo sapiens, DSigDB

Evidence: expression signature from Connectivity Map microarrays

Up in PC3 cells (1):
- LINC00273 (long independently transcribed non-coding RNA 273)
